Gene set: MELK_knockdown_150_GSE32873
Species: Homo sapiens
Database: Enrichr library Kinase Perturbations from GEO
Study: GSE32873
Set type: genes differentially expressed after knockdown, knockout, mutation or overexpression of the named gene
Resource: http://www.ncbi.nlm.nih.gov/geo/

Up-regulated or higher (300):
ATF6B, CCDC71L, PIR, ZBP1, SS18L2, NDP, MRPL44, AUNIP, XK, H4C15, GON7, PCOLCE2, FBXO28, PRKACB, INVS, EDRF1, LINC02908, TMLHE, GGPS1, SERPINB8, FXYD2, UQCRH, DCAF13P3, RRAGA, POGLUT1,
LINC01816, TXN, MUC6, ZNF331, SERAC1, ATL3, SP8, ZNF706, TASOR2, MRPL21, MIR1289-2, LOC100130453, ALX3, POLR3G, ASB11, STX6, SFT2D1, BBIP1, ARHGAP28, IFTAP, PRECSIT, COX11, RPS15A, VWA8, ZNF770,
VPS37A, UNC50, CDS2, CBR4, KLHL24, ANK1, CTPS2, NAGK, DLEU1, PROK2, NLRP9, CLUL1, EGFL7, LAMTOR2, MMGT1, SNORA26, OR1J1, DOK3, CIMAP3, ZNF568, KHDC1, TRMT61B, BEND3, SLC22A5, SLC41A3,
ATXN3L, PSMA5, COA6, SNORA55, FOXN2, GRIP2, SH3YL1, PPP1R21, LACTB, CPED1, PVR, FANCB, PPIC, UBE2J1, RMI2, SGK1, TEX101, MAG, EEF1B2, OR5C1, RBM7, CORO1C, PCMT1, PELI1, MRPL39,
SLC11A2, TMEM255A, SACK1D, SLC40A1, FAAH, NKX6-3, ANKRD18A, RSL24D1, L3MBTL3, TRIM34, CPXCR1, SNHG10, GPRASP3, NPPB, AAMDC, TESK2, PSMA2, HDAC5, SLC28A3, IFT56, APOOL, SERTM1, MRPL47, PKIA, NAA50,
AOC2, OR10T2, EIF4E, CASP4, NHEJ1, RBMY2EP, MRPS21, ZNF765, TMPRSS7, FAM24A, IFRD2, TLR3, HMGB1, ZRANB2, POPDC3, MAGEB10, HSD17B2, NPPC, NNT, PIGF, BET1, EIF1B, ELOVL4, EXOSC3, STAU2,
UBE3D, SRGN, SLAMF9, BKGD, UCHL3, TREML1, NDUFAF7, CD8B, GCH1, PLPBP, NDUFA9, CFAP36, BMX, SUB1, PTDSS1, FKBP3, SLC18B1, RPL34, ARHGEF6, DERL1, HACD2, LST1, C17orf58, TMX1, ANXA4,
AVEN, MBIP, P2RX6P, ZNF251, TMEM106C, TRIM32, SUSD1, GLRX3, RAB11FIP2, PPIL6, ZDHHC23, SETD9, TRIP13, ARHGEF35, LDLRAD3, TSPAN13, ZFAND1, BMP8B, AKAP4, SEC14L1, EYA2, RPSA, IBTK, USP45, MAPK14,
MIR411, FOXD2, PDE4DIP, HSPBAP1, S100A2, ATP5MC1, TRAPPC3, EMG1, ACSM3, SMG8, GOLGA8O, TSPAN18, PLAC8, ERMAP, MEFV, SEL1L3, NUBP1, TTC39A, GAN, RDM1, TPRG1, UNC13A, TMEM170B, NUP205, DMRT3,
GPBP1L1, DGKB, NDUFB9, TIPRL, TTC27, C1GALT1C1, CASP8AP2, ITM2A, BAX, RPS29, PRAMEF11, SRP14, PAK1, ALMS1P1, KAT2A, HNMT, LINC00173, PRORP, ADAMTS12, IER3IP1, NEDD8, PKD2L2, ZMPSTE24, AASDH, IDI1,
CKS1B, RHOB, DDX31, SEC11C, GCA, CNBP, ZNF792, CRADD, YARS2, POLR1F, ALG8, NCBP1, GRSF1, SEC24D, ZNF878, SSX5, C12orf56, RPP25L, DDX39B, MBLAC2, UBA6, OR52A5, WDR5, PNLIPRP1, ZNF416,
SELENOT, ESPN, RAB18, PFDN5, COQ2, TSPYL5, PGBD4, LILRA4, WDR33, GLA, SPAG7, PSME1, SLC25A17, ANKMY2, EPHA10, GET1, STARD5, CEP15, SLC4A7, CDHR1, DSCC1, SUSD5, CD72, DPY30, KBTBD6

Down-regulated or lower (300):
OR5L1, FXYD5, ZBTB40, MEIS2, IGSF23, CST3, CD28, CSNK1G2, MBD3L5, ACTRT1, FEV, XPO1, SLC47A2, HIVEP2, TNFSF18, SLC75A1, PRKG2, BLZF1, APLNR, MELK, S100A10, TNFRSF19, MPC1L, GRK2, CPXM1,
CCNL1, FUT8, STK40, RAB3D, POLR2M, KLHL15, TMEM150A, GPR17, TNFRSF8, CYP26A1, PCNX2, PLA2G5, PDLIM7, CMTM8, XYLT2, TUBGCP5, CRCP, MIR190A, SLC39A1, AGAP7P, EGFR, SNORD70, NMT1, RSPH10B, TTLL7,
ADD2, NR2C2, USP37, MTMR10, FGF3, TENM4, NLGN4X, PNMA8B, ARHGEF18, ZGPAT, HM13, NACAD, GOLGA6B, D2HGDH, PDE8B, PSG6, ARHGEF10, OR9I1, EDARADD, HOXB5, PACSIN1, LRRC7, POU4F3, GJA8, EDDM3A,
UTS2B, OR51B5, NIBAN2, IMPDH1, TEX41, POP1, KXD1, SF3B1, RAB29, P2RY11, SLC66A1, ACOX2, PI4KB, NPIPA1, CTXN3, CYSLTR1, MANCR, FGF5, MUM1, CD68, UBTF, B3GALT1, VHL, PDCD4-AS1, ECM1,
OR8K3, AATF, LTBP3, CMBL, SLC7A5, FAM81B, OR4K5, TLX2, PCDHB2, RTKN, LGALS9B, WWC1, KIR2DL4, MMP25, LAT2, MAS1, SEMA3B, TOX2, ACSBG1, PCGF3, NEUROD6, CTNND1, ACTC1, MIR759, GNA11,
C19orf44, MBTPS1, SLC25A23, RPL39, NELFCD, MGLL, EDAR, VRK3, SCNN1A, MIR1470, NKX2-1, NR1I2, HNRNPM, CCDC69, TBL1Y, FBLN1, RPS6KA1, NOX5, USP9X, KIAA1217, SLC22A16, HIVEP3, PDE4C, REPIN1, ZNF267,
ATP2B2, BCL6, BGN, MMP7, CTTN, RDH13, SYCP2L, TMEM151A, CCDC6, BRSK1, ZZEF1, TGFB1I1, VASN, ZFP37, PAXIP1, GIMAP2, PRDM10, ASAP3, ROBO1, FARP1, MIR595, TBC1D32, ASH2L, RBM5, MARCHF8,
SCRIB, ZNF644, RPL13AP5, ZNF780A, PRRT3, C9orf78, TFAP2A, CHD4, NMS, NXF1, LIG4, SNORD7, RASSF1, PTPN14, PCDHA1, ZNF557, MED15, ZBTB37, SKP2, CDC14A, EVPL, PRKCD, KRT20, STAU1, GALR1,
MTRF1L, PWWP3B, PIK3C2B, ORC6, DOCK4, FBXL18, ARID2, CES2, DLX1, TBC1D2, CCDC191, HIPK2, CCDC106, KBTBD2, ANKZF1, EVL, ATXN2, DROSHA, TSPAN10, TET1, TLN1, ANXA11, PFKFB4, RAPGEF1, RBM10,
TMEM187, PDZRN3, ACAP1, MNX1, TRIM71, ENPP3, SPATA20, SGSM2, LZTR1, IRS1, NUCB1, SPANXD, DYRK2, MIR365B, PRPF4, ZNF689, FAM13A, DNAJC28, AP1M2, SEPTIN14, CPSF1, MIR18B, TADA2B, C2, EPAS1,
ZNF711, C22orf39, INTS1, SPINK6, ERICH1, ZNF33B, TIMP2, PPP1R14B, C2orf69, PPP4R4, RAB40C, EHD1, AHNAK2, ADAR, PRKCZ, UBE3B, HSD3B2, SNORD8, C1orf116, POU6F2-AS1, MYO9B, CCDC9B, TRIM10, PRPF31, TACC2,
PAK2, PRR14, TSC1, PCDHGC4, ZNF230, ADNP2, CYP4F2, ERC2, STXBP1, EVI5L, PHF13, NEUROG1, RALGDS, MVP, VTI1B, TESMIN, SSX2, CENPVL2, CDCP1, NEURL1B, GSTM1, MCTP2, TBCEL, MRI1, PALM3
